Organism: Homo sapiens
Source: Harmonizome dataset CMAP Signatures of Differentially Expressed Genes for Small Molecules
Set type: small molecule perturbation
Association: gene-small molecule associations by differential expression of gene following small molecule perturbation
Measurement: gene expression by microarray

Increased expression (98):
MLXIP NOVA2 COL1A1 DNAJB9 AP5Z1 RIMS3 FBXW4P1 DGKQ ADAM28 PRORP RORC HEY2 IDUA SHOX2 SHMT1 MMP14 IFIT1 EGR1 FRMD4B ATXN8OS FGFR2 POPDC3 ARHGEF1 KHDRBS1 VIPR1
ADAM7 ITGB3 FSTL3 RPS6KA6 SPACA9 EGFL7 CPM COL13A1 ZNF197 RUNX1 PIGR TYMP SH2D1A KRT9 KERA IPCEF1 CEP41 PMAIP1 RAPGEFL1 HDAC11 ALDOB HYAL3 DCTN1 LAMC2 PRDX2
GZMK INHBE FRMD8 DOK2 JAK2 GPLD1 JUN RGS12 SFI1 ATXN2L AKR1C2 VWA5A LY6G6C CD82 NOTCH3 NEURL1 DUOX2 HPCAL4 CCKAR ATP2A1 ATF3 OR1E1 ADGRB1 MAFF THPO
MBD2 EGR3 SLC49A3 TBXT S100A7 SOX2 SPRR2B TCP11L1 ZFP64 TRIM10 TNFAIP3 IFFO1 CLTA C1QTNF1 OR2B6 PTGDR2 MDM2 SLC52A1 CLEC2B RPS4Y1 KCNMB1 APOBEC1 LINC00652

Decreased expression (95):
- DGAT1 (diacylglycerol O-acyltransferase 1)
- CLEC4E (C-type lectin domain family 4 member E)
- RFXAP (regulatory factor X associated protein)
- GRPR (gastrin releasing peptide receptor)
- CPNE7 (copine 7)
- UBE2L6 (ubiquitin conjugating enzyme E2 L6)
- MFSD11 (major facilitator superfamily domain containing 11)
- GABRA2 (gamma-aminobutyric acid type A receptor subunit alpha2)
- SSBP3 (single stranded DNA binding protein 3)
- SULT1B1 (sulfotransferase family 1B member 1)
- TBC1D19 (TBC1 domain family member 19)
- ABCB8 (ATP binding cassette subfamily B member 8)
- MAB21L4 (mab-21 like 4)
- LTBP2 (latent transforming growth factor beta binding protein 2)
- KDM5C (lysine demethylase 5C)
- ANKRD36 (ankyrin repeat domain 36)
- LSM14B (LSM family member 14B)
- MICOS10P1 (MICOS10 pseudogene 1)
- PRF1 (perforin 1)
- CDK3 (cyclin dependent kinase 3)
- NOL12 (nucleolar protein 12)
- POLL (DNA polymerase lambda)
- PRB3 (proline rich protein BstNI subfamily 3)
- GNL3LP1 (G protein nucleolar 3 like pseudogene 1)
- OVOL1 (ovo like transcriptional repressor 1)
- SPTLC3 (serine palmitoyltransferase long chain base subunit 3)
- SAYSD1 (SAYSVFN motif domain containing 1)
- UBQLN4 (ubiquilin 4)
- TBX19 (T-box transcription factor 19)
- ANP32A-IT1 (ANP32A intronic transcript 1)
- HTR1E (5-hydroxytryptamine receptor 1E)
- EXO5 (exonuclease 5)
- CHST8 (carbohydrate sulfotransferase 8)
- HERC3 (HECT and RLD domain containing E3 ubiquitin protein ligase 3)
- CAPRIN2 (caprin family member 2)
- LRRC37A3 (leucine rich repeat containing 37 member A3)
- CYP1A1 (cytochrome P450 family 1 subfamily A member 1)
- ZBTB48 (zinc finger and BTB domain containing 48)
- HOXC4 (homeobox C4)
- PDE6C (phosphodiesterase 6C)
- ADTRP (androgen dependent TFPI regulating protein)
- CNKSR1 (connector enhancer of kinase suppressor of Ras 1)
- SEMA4A (semaphorin 4A)
- PRSS53 (serine protease 53)
- NPFFR1 (neuropeptide FF receptor 1)
- CAPG (capping actin protein, gelsolin like)
- ITGA3 (integrin subunit alpha 3)
- CYP4F11 (cytochrome P450 family 4 subfamily F member 11)
- PTK6 (protein tyrosine kinase 6)
- SIX1 (SIX homeobox 1)
- F9 (coagulation factor IX)
- TGFBR3 (transforming growth factor beta receptor 3)
- MTA2 (metastasis associated 1 family member 2)
- H4C5 (H4 clustered histone 5)
- GJA8 (gap junction protein alpha 8)
- TRIM21 (tripartite motif containing 21)
- GEMIN8 (gem nuclear organelle associated protein 8)
- NIPAL2 (NIPA like domain containing 2)
- USP27X (ubiquitin specific peptidase 27 X-linked)
- OPRPN (opiorphin prepropeptide)
- RAD54L2 (RAD54 like 2)
- KIAA0513 (KIAA0513)
- KATNIP (katanin interacting protein)
- GPATCH2L (G-patch domain containing 2 like)
- ELOA2 (elongin A2)
- SCN1B (sodium voltage-gated channel beta subunit 1)
- TRAPPC14 (trafficking protein particle complex subunit 14)
- GMPR (guanosine monophosphate reductase)
- DRD1 (dopamine receptor D1)
- BAHCC1 (BAH domain and coiled-coil containing 1)
- ZNF862 (zinc finger protein 862)
- MUC3A (mucin 3A, cell surface associated)
- NEUROD1 (neuronal differentiation 1)
- SLC22A14 (solute carrier family 22 member 14)
- GNG3 (G protein subunit gamma 3)
- DEAF1 (DEAF1 transcription factor)
- GUSBP3 (GUSB pseudogene 3)
- PIP5K1A (phosphatidylinositol-4-phosphate 5-kinase type 1 alpha)
- THRAP3 (thyroid hormone receptor associated protein 3)
- ATAT1 (alpha tubulin acetyltransferase 1)
- LLPH (LLP homolog, long-term synaptic facilitation factor)
- VPS50 (VPS50 subunit of EARP/GARPII complex)
- SCARA3 (scavenger receptor class A member 3)
- LIME1 (Lck interacting transmembrane adaptor 1)
- RFTN1 (raftlin, lipid raft linker 1)
- CD79B (CD79b molecule)
- SCD5 (stearoyl-CoA desaturase 5)
- GNA15 (G protein subunit alpha 15)
- GTF2A1 (general transcription factor IIA subunit 1)
- PLD2 (phospholipase D2)
- GPRASP3 (G protein-coupled receptor associated sorting protein family member 3)
- RNF43 (ring finger protein 43)
- RNF125 (ring finger protein 125)
- MINDY3 (MINDY lysine 48 deubiquitinase 3)
- ALDH1A3 (aldehyde dehydrogenase 1 family member A3)

Gene set: butyl hydroxybenzoate-5608
